Organism: Homo sapiens
Source: Harmonizome dataset NIBR DRUG-seq U2OS MoA Box Gene Expression Profiles
Set type: drug perturbation
Association: gene-drug perturbation associations by differential expression of gene following drug perturbation
Measurement: gene expression by RNA-seq

Increased expression (2):
MYL6 RPL32

Gene list: AB-40-HA80_10uM
Dose=10uM, Metoclopramide, Dopamine Receptor Antagonists targeting DRD2 (Novartis, 4168)
Link: https://pubchem.ncbi.nlm.nih.gov/compound/4168
